Organism: Homo sapiens
Source: Enrichr library RNAseq Automatic GEO Signatures Human
Set type: genes differentially expressed between conditions of a GEO RNA-seq study

Up-regulated or higher (250):
ABHD11, ABHD17A, AC002398.9, AC005943.2, AC026348.1, AC104534.3, AC234582.1, AC243687.1, AC255093.1, AC255361.1, ADAP1, ADIRF, AHRR, AIFM3, ALDH1A3, ALDH3A1, ALKBH7, AMH, AMIGO3, ANKRD13B, ANKRD30BL, ANTKMT, AP003419.11, APC2, AQP3,
ARHGAP45, ARHGEF4, ARMC5, ARMC7, ARSG, ATP5F1D, ATP6V0C, AURKAIP1, BAIAP3, BBLN, BBS5, BICRA, BLOC1S5-TXNDC5, C19orf81, C1orf122, C1QTNF12, C2orf81, C4B, C4B_2, CABP7, CACTIN, CATSPER1, CCDC154, CCDC85B, CCER2,
CDC42EP5, CEBPA, CHCHD10, CHERP, CLCN2, COL20A1, COMTD1, CORO2B, CRACR2B, CROCCP2, CROCCP3, CTSH, CTXN1, CUL9, CYP2D6, DAGLA, DCXR, DDX51, DGKZ, DHRS2, DMPK, DNLZ, DNPH1, DUS3L, DUSP23,
EFR3B, EPN1, EPOP, EPPK1, EPS8L1, F12, FAAP20, FBF1, FBXL9P, FJX1, FMC1-LUC7L2, FSCN2, GALNT9, GAMT, GATA2, GCKR, GP1BA, GP1BB, GRIK5, GTF2H2B, GTPBP3, H2AX, H4C15, HES4, HES6,
HOMER3, INSYN2B, INTS15, IQCN, IRX2-DT, ISY1, ITFG2, JAG2, KANK3, KCNG1, KCNK3, LAMC2, LBHD1, LCAT, LENG9, LMOD1, LRFN1, LRP3, MAPK8IP1, MARCHF4, METRN, MMP25, MMP28, MOK, MRPL12,
MRPL41, MSTO1, MTCL3, MUC2, MXRA8, NAGS, NBL1, NDUFAF8, NEK8, NFKBIB, NGFR, NIBAN1, NICOL1, NKX2-5, NOP14, NPTX1, P2RX6, PADI2, PCLO, PCSK1N, PDLIM7, PGBD1, PGLS, PHLDA2, PLCD4,
PLPPR3, PNMA6A, POLR2A, PPDPF, PPFIA3, PPIAP22, PPP1R13B, PPP1R14A, PROB1, PROCA1, PRR7, PRX, PTRH1, PUS1, PYCARD, RAP1GAP, RBPMS2, RCN3, RCOR2, REX1BD, REXO1, RILP, RIN1, RIPPLY1, RP11-106M3.2,
RP11-1223D19.5, RP11-192H23.4, RP11-561C5.4, RP11-599B13.6, RP11-618P17.4, RP11-958N24.2, RP11-977G19.10, RP5-1022E24.6, RP5-966M1.6, RPL13, RRP12, RTN4R, S100A2, SAA1, SH2B2, SH2D2A, SHISA2, SHISAL1, SLC12A8, SLC16A8, SLC1A4, SLC25A10, SLC26A10P, SLC2A3P1, SLC39A3,
SLC39A4, SLC43A2, SLX1A, SNCG, SOX8, SPHK2, SPINK4, SPSB2, SPTBN4, SSC5D, STAC3, STIMATE-MUSTN1, STK32C, SURF1, SURF2, SYCE1L, SYTL1, TCEA1P2, TFPT, THOC6, TMEM160, TMEM238, TMPRSS9, TNFRSF25, TPGS1,
TRIM11, TRIM73, TRIM74, TRIML2, TRIR, TSLIG3C, TSSK6, TUSC1, TWNK, UBALD1, UBAP1L, UBXN11, UPP1, UQCRFS1P1, VGF, VIPR1, VSIG8, VWCE, WDR97, ZACN, ZNF212, ZNF428, ZNF490, ZNF579, ZNF853

Down-regulated or lower (250):
AC092881.1, ACSL4, ADAM9, ADGRL2, ADH6, AGMO, AK4P1, ALCAM, ANK3, ANKIB1, ANXA4, AP1M2, APOH, ARHGAP42, ARL14, ARLN, ARMCX7P, ARSJ, ATP7A, BACH1, BIRC2, BIRC3, BMP6, BNIP3L, BRWD1,
BRWD3, C11orf86, C1GALT1, C4BPA, CA9, CACNA2D1, CCDC68, CCDC85A, CCL20, CCN5, CD164, CD24, CD38, CD46, CD55, CDA, CDC50A, CDH17, CDK6, CDKL5, CHORDC1, CKS2, CLDN1, CLIC4, CLVS1,
CP, CPEB2, CREB3L3, CRYAB, CTC-360G5.8, CTD-2021K4.1, CTD-2192J16.20, CXADR, CYP2C9, DCPH1, DHCR7, DKK3, DMXL2, DYNLT3, ECT2, EFNA1, EGFR, ELOVL7, ENPP1, EPS8, ETNK1, FAM135A, FAM199X, FAM8A1, FAR1,
FBXO8, FCGR2A, FGA, FGD6, FGF2, FHIP1A, FHIP2A, FLRT3, FNDC3B, FSBP, FSD1L, GABRA5, GABRE, GALNT4, GALNT7, GAS2L3, GASK1B, GCH1, GFPT2, GJA1, GJB1, GLIPR1, GOLGA6D, GPRIN3, GULP1,
H2AC6, H2BC5, H4C8, HABP2, HAS3, HGF, HLA-DMB, HS2ST1, ID4, IFNAR2, IFNGR1, IGFBP1, IL6, IL6ST, INSIG1, INSL4, IRAK2, IRF1, JAG1, KCNS3, KLF3, KLHL4, LANCL1, LGR4, LHX8,
LMBRD2, LOX, LPAR1, LPGAT1, LRIG3, LRP12, LRRK2, LYPLA1, MARCKS, MBNL2, MFAP3L, MGAM, MSMO1, MT-ATP8, MTRNR2L4, NBN, NCEH1, NCK1, NCOA2, NECTIN3, NFKBIA, NFKBIZ, NPY1R, OGFRL1, OSGIN2,
OSMR, PALM2AKAP2, PAM, PCMTD1, PDCD10, PDE4B, PDE4D, PGAP1, PGK1, PGM2L1, PHLDB2, PI4K2B, PIM1, PLA2G4A, PLOD2, PLPP3, PLSCR4, PNMA2, POF1B, PON3, PPBPP2, PTAR1, PTBP3, PTGS2, QKI,
RAB27B, RAB6B, RAB8B, RBM43, RBM7, RERG, RFX3, RIPK2, RNASE4, RNF217, RP11-326A19.5, RP11-385D13.1, RP11-468E2.1, RP11-777B9.5, RP11-903H12.5, RP5-850E9.3, SAMD9, SC5D, SCAMP1, SEC23A, SECISBP2L, SERPINB9, SGPP2, SLC19A2, SLC2A13,
SLC39A10, SLC39A14, SLC41A2, SLC44A1, SLC7A7, SNX10, SOCS5, SOD2, STARD4, STOM, TAF9B, TCIM, TFAP2A, TFRC, TGFB2, THSD7A, TIFA, TLCD4, TMED5, TMED7, TMEM106B, TMEM123, TMEM165, TMEM167A, TMEM170B,
TMEM47, TMEM65, TNFAIP6, TNFAIP8, TNFRSF1B, TNFSF15, TRAM1, TRIM31, TRIQK, TRUB1, TSPAN13, TTC39B, TVP23B, UBE2E1, UHMK1, VGLL3, WASHC4, XPR1, XRN1, YIPF6, YPEL2, ZBTB33, ZBTB41, ZDHHC2, ZNF267

Gene set: Particulate Matter Pm10 H5N1 GSE147227 1
Study: GSE147227
